# CPC009 MCF7 6H-vorinostat-10.0

Organism: Homo sapiens
Source: Enrichr library LINCS L1000 Chem Pert
Set type: genes differentially expressed after treatment with a drug or compound
Resource: https://clue.io/

Up-regulated or higher (167):
DCUN1D4 ARMC6 CRH SIRT3 HMBS CLEC11A HOMER3 GHR PPP6R1 CEP76 CACYBP CHMP4A ATF7IP NCR3 CD1B PRPF18 CPNE6 DDX52 RIPOR1 CREBL2 CNPPD1 ARHGAP28 ITGA4 ARHGEF18 CFH
ANK2 CACNA1D CDKN2D NR0B2 BAP1 DKK3 CCNA1 ETV2 MPIG6B JMJD7 LHCGR RAB3GAP2 CA5BP1 ANGPTL2 COL1A1 NFIB CAPN1 NOP14-AS1 AKR1C3 PLS1 APBB2 COL18A1 NOTCH1 PPP1R3D CD3E
CASQ2 ATXN10 C2CD2L ISOC1 ABR ANO10 GALR2 CCND2 ATP6V0A1 CA12 RASA1 ELP4 DBH TCP11L1 CALCRL CHIT1 COPS7B IDS DUSP26 CTBP2 TBC1D9B CREG1 ARL4C AMDHD2 CMPK1
OGFRL1 KIF15 GTPBP8 STUM TEDC2 COPS8 CXCR5 CDKN2A WWC2 MTMR7 TAF9B DNMT3L LIN7A CRISP1 CYP1A2 C10orf95 ZC3H7B FBXO24 KAT2B ORC1 APBA1 PPIA MELK FSHB DNAH3
CYP2E1 PPIG CNOT1 ALG12 FOSL2 HEXB KCNQ2 MXI1 BAX GTF2H3 CD164 RELB CCNA2 ACTL7A BIRC2 TBC1D1 DAPK1 NBR1 DLGAP1 HERC6 GNAI3 DHRS12 MIA2 MEIS3P1 CHRNA2
DNASE1L3 GADD45A LIMCH1 DST NR0B1 HSPH1 ENSA COMMD8 VWA7 CD93 BNIP3 APAF1 H2AX CEP68 CLEC10A ALDH7A1 APOE HTR5A PRKCQ MAP2K2 ISYNA1 GRK6 AURKA CDKL3 AQP4
FRS2 CCDC144A EN2 PROM1 ABCA3 PLPBP SNHG20 AP2B1 AP1S1 CLU DUSP22 HSPA1L JAG2 CD163 ADCYAP1 FOXO4 ASIP

Down-regulated or lower (136):
- DSP (desmoplakin)
- NPAS2 (neuronal PAS domain protein 2)
- CYFIP2 (cytoplasmic FMR1 interacting protein 2)
- ATG9A (autophagy related 9A)
- CD4 (CD4 molecule)
- RFX5 (regulatory factor X5)
- JMJD6 (jumonji domain containing 6, arginine demethylase and lysine hydroxylase)
- PRR15L (proline rich 15 like)
- DAXX (death domain associated protein)
- DBP (D-box binding PAR bZIP transcription factor)
- CEP43 (centrosomal protein 43)
- HMMR (hyaluronan mediated motility receptor)
- CGGBP1 (CGG triplet repeat binding protein 1)
- METRN (meteorin, glial cell differentiation regulator)
- TCFL5 (transcription factor like 5)
- LOC100170939
- HFE (homeostatic iron regulator)
- ARHGAP32 (Rho GTPase activating protein 32)
- RPN1 (ribophorin I)
- GOSR2 (golgi SNAP receptor complex member 2)
- CYP2A7P1 (cytochrome P450 family 2 subfamily A member 7 pseudogene 1)
- MNAT1 (MNAT1 component of CDK activating kinase)
- UBE2L6 (ubiquitin conjugating enzyme E2 L6)
- CSPG5 (chondroitin sulfate proteoglycan 5)
- ARHGAP25 (Rho GTPase activating protein 25)
- GAL (galanin and GMAP prepropeptide)
- CASP3 (caspase 3)
- ACTR2 (actin related protein 2)
- NUSAP1 (nucleolar and spindle associated protein 1)
- METTL4 (methyltransferase 4, N6-adenosine)
- AGK (acylglycerol kinase)
- CALM1 (calmodulin 1)
- RPAP1 (RNA polymerase II associated protein 1)
- GPR161 (G protein-coupled receptor 161)
- CCNT2 (cyclin T2)
- DTX3 (deltex E3 ubiquitin ligase 3)
- ZNF232 (zinc finger protein 232)
- GRM4 (glutamate metabotropic receptor 4)
- DCLK2 (doublecortin like kinase 2)
- KCND3 (potassium voltage-gated channel subfamily D member 3)
- SNU13 (small nuclear ribonucleoprotein 13)
- CISD1 (CDGSH iron sulfur domain 1)
- ATP5MG (ATP synthase membrane subunit g)
- EYA2 (EYA transcriptional coactivator and phosphatase 2)
- LSM14A (LSM14A mRNA processing body assembly factor)
- TRAPPC6A (trafficking protein particle complex subunit 6A)
- CLCNKB (chloride voltage-gated channel Kb)
- CROCC (ciliary rootlet coiled-coil, rootletin)
- FBXO11 (F-box protein 11)
- HRH3 (histamine receptor H3)
- BMP4 (bone morphogenetic protein 4)
- COL6A1 (collagen type VI alpha 1 chain)
- FBXO42 (F-box protein 42)
- CLEC7A (C-type lectin domain containing 7A)
- HBB (hemoglobin subunit beta)
- FERMT2 (FERM domain containing kindlin 2)
- AGPAT5 (1-acylglycerol-3-phosphate O-acyltransferase 5)
- B3GALT1 (beta-1,3-galactosyltransferase 1)
- ALX3 (ALX homeobox 3)
- TAOK2 (TAO kinase 2)
- CLIC3 (CLIC family member 3)
- DHX34 (DExH-box helicase 34)
- GNG11 (G protein subunit gamma 11)
- HLA-DMA (major histocompatibility complex, class II, DM alpha)
- CLN3 (CLN3 lysosomal/endosomal transmembrane protein, battenin)
- ADD3 (adducin 3)
- NAV2 (neuron navigator 2)
- DOCK6 (dedicator of cytokinesis 6)
- DNAJC4 (DnaJ heat shock protein family (Hsp40) member C4)
- RECK (reversion inducing cysteine rich protein with kazal motifs)
- NOSIP (nitric oxide synthase interacting protein)
- RAB3GAP1 (RAB3 GTPase activating protein catalytic subunit 1)
- HSPA1A (heat shock protein family A (Hsp70) member 1A)
- FDFT1 (farnesyl-diphosphate farnesyltransferase 1)
- CRB1 (crumbs cell polarity complex component 1)
- PCM1 (pericentriolar material 1)
- ATP2A3 (ATPase sarcoplasmic/endoplasmic reticulum Ca2+ transporting 3)
- SMNDC1 (survival motor neuron domain containing 1)
- ELK4 (ETS transcription factor ELK4)
- AP1M2 (adaptor related protein complex 1 subunit mu 2)
- TUBB6 (tubulin beta 6 class V)
- NOC2L (NOC2 like nucleolar associated transcriptional repressor)
- BAHCC1 (BAH domain and coiled-coil containing 1)
- VAV3 (vav guanine nucleotide exchange factor 3)
- CDX1 (caudal type homeobox 1)
- GDI2 (GDP dissociation inhibitor 2)
- ASGR1 (asialoglycoprotein receptor 1)
- ALDOC (aldolase, fructose-bisphosphate C)
- FN1 (fibronectin 1)
- LYRM1 (LYR motif containing 1)
- CD3G (CD3 gamma subunit of T-cell receptor complex)
- DIPK2B (divergent protein kinase domain 2B)
- CDKN1C (cyclin dependent kinase inhibitor 1C)
- EIF5A (eukaryotic translation initiation factor 5A)
- USP14 (ubiquitin specific peptidase 14)
- ATP6V1C1 (ATPase H+ transporting V1 subunit C1)
- CNN3 (calponin 3)
- CD81 (CD81 molecule)
- DMAC2L (distal membrane arm assembly component 2 like)
- CEP57 (centrosomal protein 57)
- ARHGAP33 (Rho GTPase activating protein 33)
- BAZ2A (bromodomain adjacent to zinc finger domain 2A)
- GNPDA1 (glucosamine-6-phosphate deaminase 1)
- GABPA (GA binding protein transcription factor subunit alpha)
- ATP6V0E1 (ATPase H+ transporting V0 subunit e1)
- CYP4A11 (cytochrome P450 family 4 subfamily A member 11)
- GAPDH (glyceraldehyde-3-phosphate dehydrogenase)
- FGFR2 (fibroblast growth factor receptor 2)
- ATP9A (ATPase phospholipid transporting 9A)
- CREB3L1 (cAMP responsive element binding protein 3 like 1)
- ERAP1 (endoplasmic reticulum aminopeptidase 1)
- ERGIC3 (ERGIC and golgi 3)
- LPGAT1 (lysophosphatidylglycerol acyltransferase 1)
- FHL2 (four and a half LIM domains 2)
- TMCO1 (transmembrane and coiled-coil domains 1)
- KRT19P2 (keratin 19 pseudogene 2)
- CDK5RAP3 (CDK5 regulatory subunit associated protein 3)
- CGA (glycoprotein hormones, alpha polypeptide)
- CHD3 (chromodomain helicase DNA binding protein 3)
- EEF1E1 (eukaryotic translation elongation factor 1 epsilon 1)
- APC2 (APC regulator of Wnt signaling pathway 2)
- OXA1L (OXA1L mitochondrial inner membrane insertase)
- DNAH17 (dynein axonemal heavy chain 17)
- AMELY (amelogenin Y-linked)
- DMP1 (dentin matrix acidic phosphoprotein 1)
- RPL28 (ribosomal protein L28)
- RRN3 (RNA polymerase I transcription factor RRN3)
- HDGFL3 (HDGF like 3)
- KCNK5 (potassium two pore domain channel subfamily K member 5)
- ACO2 (aconitase 2)
- DUSP4 (dual specificity phosphatase 4)
- ACSBG1 (acyl-CoA synthetase bubblegum family member 1)
- RAC2 (Rac family small GTPase 2)
- NALF2 (NALCN channel auxiliary factor 2)
- ATP2C1 (ATPase secretory pathway Ca2+ transporting 1)
- APOB (apolipoprotein B)
